Organism: Homo sapiens
Source: Harmonizome dataset CMAP Signatures of Differentially Expressed Genes for Small Molecules
Set type: small molecule perturbation
Association: gene-small molecule associations by differential expression of gene following small molecule perturbation
Measurement: gene expression by microarray

Increased expression (100):
SLC17A7, VPS13A, TNFRSF11B, KRT15, CYP2C9, RNGTT, TPMT, FCGR2C, BGN, CFLAR, PCDH1, RIMBP2, DICER1, HTR1D, PML, TMEM63A, EPHB1, TJAP1, VPS37A, ACKR5, PURG, TIMP3, DNAJC28, PSMB2, ZZEF1,
DNASE1L2, ZNF175, ALCAM, PSORS1C1, SHANK2, HPGDS, RNF126P1, CTBP2, TAOK2, YOD1, MTRF1L, NUDT7, RAD52, GLP1R, NR4A1, NR2F1, CTAGE1, SRGN, PRMT8, CEP152, SH2D1A, CD70, ABCD4, CFAP410, NUP54,
CD4, CFAP70, CXCL8, LGALS9, TENT5C, MYEF2, CD3D, TP53I11, LTBP4, SSX3, STX7, NHERF2, ARPIN, RUNX1, RABGAP1, PPP2R1B, APOL6, GLS, KLK13, ADD2, ZNF223, BHMT2, SKP2, SLC22A7, ERN2,
PRKCE, MYO7A, ST8SIA3, PKD1L1-AS1, AAGAB, PRKCI, CLDN1, SMR3A, CTNNA1, AKAP11, BMP10, MED18, BAIAP3, GABRD, SDC2, MEG3, FBLN1, PCDH12, FBXW10B, WSB1, LRRN3, PI4K2A, TMT1A, APC, SYT2

Decreased expression (96):
- PIP5K1C (phosphatidylinositol-4-phosphate 5-kinase type 1 gamma)
- NOL12 (nucleolar protein 12)
- FBXO2 (F-box protein 2)
- SLPI (secretory leukocyte peptidase inhibitor)
- LOXL3 (lysyl oxidase like 3)
- TOM1 (target of myb1 membrane trafficking protein)
- SMIM14 (small integral membrane protein 14)
- SLC22A4 (solute carrier family 22 member 4)
- SNTA1 (syntrophin alpha 1)
- AMT (aminomethyltransferase)
- ZNF552 (zinc finger protein 552)
- ZDHHC14 (zDHHC palmitoyltransferase 14)
- SLC30A3 (solute carrier family 30 member 3)
- DDX54 (DEAD-box helicase 54)
- NPFFR1 (neuropeptide FF receptor 1)
- DNAJA4 (DnaJ heat shock protein family (Hsp40) member A4)
- USP20 (ubiquitin specific peptidase 20)
- TBKBP1 (TBK1 binding protein 1)
- ZNF442 (zinc finger protein 442)
- TNFSF13 (TNF superfamily member 13)
- TAOK1 (TAO kinase 1)
- EXD3 (exonuclease 3'-5' domain containing 3)
- SLC12A8 (solute carrier family 12 member 8)
- LINC03124 (long independently transcribed non-coding RNA 3124)
- TRMT13 (tRNA methyltransferase 13)
- CYP1A1 (cytochrome P450 family 1 subfamily A member 1)
- MYO1E (myosin IE)
- GLRA1 (glycine receptor alpha 1)
- KCNK12 (potassium two pore domain channel subfamily K member 12)
- HLA-DMA (major histocompatibility complex, class II, DM alpha)
- NLRX1 (NLR family member X1)
- WLS (Wnt ligand secretion mediator)
- USB1 (U6 snRNA biogenesis phosphodiesterase 1)
- ADCY7 (adenylate cyclase 7)
- ZNF34 (zinc finger protein 34)
- RASSF2 (Ras association domain family member 2)
- ITGA10 (integrin subunit alpha 10)
- RASL11B (RAS like family 11 member B)
- BAG4 (BAG cochaperone 4)
- SLC25A21 (solute carrier family 25 member 21)
- EXO5 (exonuclease 5)
- PDPR (pyruvate dehydrogenase phosphatase regulatory subunit)
- VPS33A (VPS33A core subunit of CORVET and HOPS complexes)
- PCDHB13 (protocadherin beta 13)
- ARID3B (AT-rich interaction domain 3B)
- ZNF37BP (zinc finger protein 37B, pseudogene)
- AHNAK2 (AHNAK nucleoprotein 2)
- FRK (fyn related Src family tyrosine kinase)
- KREMEN2 (kringle containing transmembrane protein 2)
- GABRR2 (gamma-aminobutyric acid type A receptor subunit rho2)
- PRAMEF11 (PRAME family member 11)
- GFOD1 (Gfo/Idh/MocA-like oxidoreductase domain containing 1)
- TUT1 (terminal uridylyl transferase 1, U6 snRNA-specific)
- KLK5 (kallikrein related peptidase 5)
- RNASEL (ribonuclease L)
- NUDT18 (nudix hydrolase 18)
- ITGA3 (integrin subunit alpha 3)
- MAP4K2 (mitogen-activated protein kinase kinase kinase kinase 2)
- KCNN2 (potassium calcium-activated channel subfamily N member 2)
- TUBA4A (tubulin alpha 4a)
- GNG3 (G protein subunit gamma 3)
- ODAD2 (outer dynein arm docking complex subunit 2)
- CILP (cartilage intermediate layer protein)
- POLL (DNA polymerase lambda)
- LMBR1L (limb development membrane protein 1 like)
- TBC1D17 (TBC1 domain family member 17)
- FKBP10 (FKBP prolyl isomerase 10)
- ZNF350 (zinc finger protein 350)
- NRSN2 (neurensin 2)
- SCHIP1 (schwannomin interacting protein 1)
- KRT24 (keratin 24)
- P2RY6 (pyrimidinergic receptor P2Y6)
- LIN7A (lin-7 cell polarity scaffold A)
- STIM1 (stromal interaction molecule 1)
- TBC1D19 (TBC1 domain family member 19)
- DDX51 (DEAD-box helicase 51)
- DFFB (DNA fragmentation factor subunit beta)
- GLB1L2 (galactosidase beta 1 like 2)
- IRF2BP1 (interferon regulatory factor 2 binding protein 1)
- FLCN (folliculin)
- DMTN (dematin actin binding protein)
- PLA2G3 (phospholipase A2 group III)
- VEGFB (vascular endothelial growth factor B)
- OTUB2 (OTU deubiquitinase, ubiquitin aldehyde binding 2)
- BEGAIN (brain enriched guanylate kinase associated)
- DNMT3A (DNA methyltransferase 3 alpha)
- ARHGAP4 (Rho GTPase activating protein 4)
- TM6SF1 (transmembrane 6 superfamily member 1)
- FADS2 (fatty acid desaturase 2)
- DUSP8 (dual specificity phosphatase 8)
- B3GNT3 (UDP-GlcNAc:betaGal beta-1,3-N-acetylglucosaminyltransferase 3)
- TMEM242 (transmembrane protein 242)
- SERPINE2 (serpin family E member 2)
- KIF13B (kinesin family member 13B)
- DGAT1 (diacylglycerol O-acyltransferase 1)
- EVA1B (eva-1 homolog B)

Gene set: pentetrazol-2255
